Organism: Homo sapiens
Source: Enrichr library LINCS L1000 Chem Pert
Set type: genes differentially expressed after treatment with a drug or compound
Resource: https://clue.io/

Up-regulated or higher (116):
HMOX1, MARS1, ALDH7A1, CYP2C9, CYP51A1, TBC1D1, PPIA, ARIH1, PDE4DIP, TAF4, GCLC, FRZB, COPS7B, CADM4, FOXC2, H2BC8, CAPG, EXOG, CCND2, RENBP, APOE, POU3F2, ANKRA2, HUNK, B9D2,
LSM14A, VWA7, ITGB5, IGFBP1, CYLD, MEAK7, ATP6V0A1, COIL, ACAA2, HNRNPA3, EI24, CETN1, ATXN2L, DCN, AMDHD2, NFIB, APOC1, ACSBG1, ZWINT, ALDH1L1, CAPN10, WASHC4, ADAM23, ITCH, ENDOU,
C6orf62, CFH, OGFRL1, JMJD7, HTR5A, MAP7D1, WWC2, DMWD, DDX28, COPS8, C1orf35, COPZ1, CHMP7, ICA1, PPFIBP2, TLCD3A, JUN, GSTA3, ETV2, ID4, C1orf54, LILRB3, CCDC86, SYNRG, IFT74,
TCP11L1, ODR4, BAP1, AURKA, DTX2, P4HA2, BMP10, IFNW1, ERG, LAMP2, BRD3OS, NRXN2, EPOR, FBXO9, IMPDH1, HK1, ABCA5, PATJ, EGFR, ABCF2, SFRP1, ENSA, PKP3, CLU, KIAA0509,
CALD1, FAM53B, CEP68, APBA1, ISYNA1, CPN2, ALG12, WFDC8, COL4A3, KAT8, AIRIM, MIA2, ANGEL2, ASAP2, CEP76, TRIM13

Down-regulated or lower (86):
- ABCB6 (ATP binding cassette subfamily B member 6 (LAN blood group))
- ADGRB1 (adhesion G protein-coupled receptor B1)
- AKAP10 (A-kinase anchoring protein 10)
- AKR1C1 (aldo-keto reductase family 1 member C1)
- AOAH (acyloxyacyl hydrolase)
- AP3S2 (adaptor related protein complex 3 subunit sigma 2)
- ARF1 (ARF GTPase 1)
- ARL6IP4 (ARF like GTPase 6 interacting protein 4)
- ARMH3 (armadillo like helical domain containing 3)
- ASMT (acetylserotonin O-methyltransferase)
- ATP7A (ATPase copper transporting alpha)
- ATXN7L1 (ataxin 7 like 1)
- B4GALT1 (beta-1,4-galactosyltransferase 1)
- BAHD1 (bromo adjacent homology domain containing 1)
- BCAT1 (branched chain amino acid transaminase 1)
- BCR (BCR activator of RhoGEF and GTPase)
- BLK (BLK proto-oncogene, Src family tyrosine kinase)
- BRAP (BRCA1 associated protein)
- CABIN1 (calcineurin binding protein 1)
- CASP3 (caspase 3)
- CCDC81 (coiled-coil domain containing 81)
- CCL5 (C-C motif chemokine ligand 5)
- CCNC (cyclin C)
- CD24 (CD24 molecule)
- CD7 (CD7 molecule)
- CENPM (centromere protein M)
- CFLAR (CASP8 and FADD like apoptosis regulator)
- CHD3 (chromodomain helicase DNA binding protein 3)
- CHRNG (cholinergic receptor nicotinic gamma subunit)
- CPE (carboxypeptidase E)
- CYP1A1 (cytochrome P450 family 1 subfamily A member 1)
- DSP (desmoplakin)
- EFCAB14 (EF-hand calcium binding domain 14)
- EHD1 (EH domain containing 1)
- EIF1AX (eukaryotic translation initiation factor 1A X-linked)
- ELK4 (ETS transcription factor ELK4)
- EML3 (EMAP like 3)
- EPHX2 (epoxide hydrolase 2)
- EPS8 (EGFR pathway substrate 8, signaling adaptor)
- ERCC5 (ERCC excision repair 5, endonuclease)
- FGA (fibrinogen alpha chain)
- GABRR2 (gamma-aminobutyric acid type A receptor subunit rho2)
- GATA3 (GATA binding protein 3)
- GPRASP3 (G protein-coupled receptor associated sorting protein family member 3)
- GZMB (granzyme B)
- HCG4B (HLA complex group 4B)
- IFNA2 (interferon alpha 2)
- IGSF3 (immunoglobulin superfamily member 3)
- IKBKE (inhibitor of nuclear factor kappa B kinase subunit epsilon)
- ITGB3 (integrin subunit beta 3)
- KIT (KIT proto-oncogene, receptor tyrosine kinase)
- LPAR2 (lysophosphatidic acid receptor 2)
- MACF1 (microtubule actin crosslinking factor 1)
- MELK (maternal embryonic leucine zipper kinase)
- MST1R (macrophage stimulating 1 receptor)
- MTCL1 (microtubule crosslinking factor 1)
- NET1 (neuroepithelial cell transforming 1)
- NPBWR2 (neuropeptides B and W receptor 2)
- NR2F6 (nuclear receptor subfamily 2 group F member 6)
- NR5A1 (nuclear receptor subfamily 5 group A member 1)
- OR2W1 (olfactory receptor family 2 subfamily W member 1)
- PCM1 (pericentriolar material 1)
- PIK3C3 (phosphatidylinositol 3-kinase catalytic subunit type 3)
- PIN1 (peptidylprolyl cis/trans isomerase, NIMA-interacting 1)
- PMP22 (peripheral myelin protein 22)
- PMPCA (peptidase, mitochondrial processing subunit alpha)
- PNLIPRP2 (pancreatic lipase related protein 2 (gene/pseudogene))
- PRY (PTPN13 like Y-linked)
- PSMB10 (proteasome 20S subunit beta 10)
- PYY (peptide YY)
- QTGAL (queuosine-tRNA galactosyltransferase)
- RAB21 (RAB21, member RAS oncogene family)
- RARB (retinoic acid receptor beta)
- RFX5 (regulatory factor X5)
- SCRN1 (secernin 1)
- SESN1 (sestrin 1)
- SMARCC1 (SWI/SNF related BAF chromatin remodeling complex subunit C1)
- SMNDC1 (survival motor neuron domain containing 1)
- SNTB2 (syntrophin beta 2)
- ST3GAL6 (ST3 beta-galactoside alpha-2,3-sialyltransferase 6)
- TMEM242 (transmembrane protein 242)
- TPD52L2 (TPD52 like 2)
- TRIM23 (tripartite motif containing 23)
- UBE3C (ubiquitin protein ligase E3C)
- XBP1 (X-box binding protein 1)
- ZMYM2 (zinc finger MYM-type containing 2)

Set: CPC006 NOMO1 6H-tg101348-11.1
